# valproic acid-6199

Organism: Homo sapiens
Source: Harmonizome dataset CMAP Signatures of Differentially Expressed Genes for Small Molecules
Set type: small molecule perturbation
Association: gene-small molecule associations by differential expression of gene following small molecule perturbation
Measurement: gene expression by microarray

Increased expression (98):
ACP6, ADGRL2, AGFG2, ANG, ANKRD6, AP3S2, APBB2, APOL1, ARVCF, BACE1, BANK1, BIN1, BTN2A3P, BTRC, CACNB1, CACNB3, CBR3, CCNO, CCSER2, CD34, CD59, CDC14A, CDC42, CDKN1C, COBLL1,
COL6A1, CPM, CSRP2, CTNNA1, CTSZ, DAB2, DENND2B, DNAAF1, DSP, DVL2, ECI2, EFNA4, ETV1, EXT1, F11R, FAM110B, FCAR, FKBP9, FOXO1, FRS3, GLP1R, HIVEP2, HLA-DPA1, HPX, IGF2BP2,
IQSEC1, ITIH4, KHK, KIAA0040, KLHL3, LEF1, LPAR1, LPCAT3, MARCKS, MCAM, MCF2L, MFAP3L, MRNIP, MYO6, NCAM1, NEBL, NXPE3, OGFR, OR10J1, PAK1, PCGF2, PCNX2, PDGFRL, PFKFB2, PLPPR4,
PLS1, PORCN, POU2F3, POU4F1, PPM1E, PPP1R26, RAB3D, RPL13P5, SH3BP1, SLITRK5, SNCG, SP110, SPINT1, STAP1, STON1, TFAP2A, TNFAIP1, TNFRSF25, TRIM36, TRIM9, TSPAN13, VENTX, ZMIZ2

Decreased expression (99):
KLF11, ZNF787, ASH1L, IFIT1, COQ6, AXIN1, DCAF13, XAB2, LAIR2, FBRS, VILL, TAB1, ADI1, CCL4, NT5E, ANKRD11, RELB, PLA2G7, EXD3, SNX16, UTP20, NINJ2, NRBP1, RETN, H2AC18,
RNPEPL1, TUBGCP5, HP, AP5S1, GPRIN2, SPP1, COL9A2, PIK3R2, C5AR1, ACYP2, VLDLR, ITFG2, MEGF8, MCRS1, ARB2A, MXD3, A1CF, MFSD12, SMPD2, PRDM1, NHEJ1, CD101, TSPYL2, P2RY2, IL24,
BBC3, GNG4, PYGB, SREK1, PRELID3A, PPIEL, TREM2, MBNL3, PNOC, SRD5A3, IFI44L, TUT1, C2CD2, KLF13, CHRNA10, CUX2, SMUG1, TTC27, KLK5, CD1C, CCL2, ZBTB3, METTL16, IL1R2, LMNB1,
ZCWPW1, TET3, METTL1, PPP1R3C, THRAP3, DEAF1, FAAP100, INHBE, PRRG2, PTPRS, H2BC17, CIAO3, SPON2, ALPK1, APOBR, CD14, ZNF219, ACP5, TMEM268, FBXO22, SMYD5, SLC3A2, CLCN5, KBTBD4
